Organism: Homo sapiens
Source: Enrichr library RummaGEO DrugPerturbations 2025 (part 1 of 2)
Set type: genes differentially expressed after treatment with a drug or compound
Resource: https://rummageo.com/

Up-regulated or higher (1462):
ABCA1, ABCA12, ABCB10, ABCC4, ABHD1, ABHD17B, ABL2, ABRAXAS1, ACER2, ACSF2, ACSL4, ACSL5, ACSM3, ACSS2, ACTA2, ACVR2B, ADA, ADA2, ADAM23, ADAM28, ADAM7, ADAMTS20, ADAMTS7, ADCY7, ADCY8,
ADD3, ADGRG1, ADGRL2, ADGRL3, AEN, AFAP1L2, AFF1, AFF4, AGO2, AGPS, AHNAK, AHSG, AJUBA, AKR1C3, ALCAM, ALDH1L2, ALDH2, AMER1, AMIGO2, AMN, AMOT, AMOTL2, AMZ2, ANGPTL4, ANK1,
ANK3, ANKRA2, ANKRD12, ANKRD22, ANKRD30A, ANKRD34B, ANKRD50, ANKZF1, ANO6, ANTXR1, ANXA4, ANXA6, ANXA9, AP1S1, AP2B1, APBB1, APLF, APOBEC3F, APOBEC3H, APOE, APOLD1, APP, APPL2, AQP7, ARHGAP20,
ARHGAP32, ARHGEF25, ARHGEF3, ARHGEF38, ARHGEF7, ARID3A, ARL10, ARL13B, ARL15, ARMC2, ARMC3, ARMH4, ARRDC3, ARSJ, ARVCF, ASB4, ASCC3, ASIC1, ASPH, ASTN2, ASXL3, ATF7IP, ATG14, ATG2B, ATOH1,
ATOSA, ATP11B, ATP13A3, ATP1A4, ATP2B1, ATP2B4, ATP6V1C2, ATP7A, ATRN, ATXN2, ATXN2L, ATXN3, ATXN7L3B, AZIN2, B3GNT3, B3GNT5, B4GALNT3, B4GALNT4, B4GALT5, BACE2, BAIAP2L1, BAIAP2L2, BATF2, BAX, BAZ2A,
BBC3, BBS12, BCAS4, BCAT1, BCHE, BCL11A, BCL2L11, BCL2L14, BCL6B, BCL9, BDH2, BEND4, BEX4, BHLHE41, BICC1, BICD1, BIN1, BIRC3, BLNK, BMF, BMP2K, BMP5, BNIP3, BNIP3L, BOD1L1,
BRAF, BRD3, BRSK1, BRWD3, BTBD19, BTBD2, BTG1, BTG2, BTG3, BTN2A2, BTN3A1, BTN3A2, BTNL9, C15orf40, C1D, C3orf18, C5, CACNA2D1, CACNB4, CADM1, CALCOCO1, CALD1, CAMK2G, CAMLG, CAPN12,
CAPN2, CARNS1, CASKIN1, CAV1, CAV2, CBFA2T2, CBL, CCDC15, CCDC6, CCDC80, CCDC85A, CCDC88C, CCNB1IP1, CCNG1, CCNG2, CCNI, CCNY, CCT8L2, CD44, CD70, CDC14A, CDC50A, CDH10, CDH15, CDH17,
CDH19, CDK18, CDKL5, CDON, CDPF1, CEACAM16, CELF1, CELF3, CEMIP, CEMIP2, CEP170, CEP85L, CERCAM, CERS6, CFAP251, CFAP92, CFH, CFHR3, CGNL1, CGREF1, CHD4, CHD6, CHMP1B, CHPT1, CHRM3,
CHST12, CHST2, CHST9, CIB2, CILP2, CITED2, CLCF1, CLDN11, CLK3, CLNS1A, CLSTN3, CLYBL, CMBL, CNKSR3, CNNM2, CNNM4, CNOT6L, CNST, COBL, COL21A1, COL27A1, COL4A3, COL4A5, COL5A1, COL5A2,
COQ8A, CORO1C, COXFA4L2, CP, CPAMD8, CPE, CPEB2, CPNE1, CPSF4, CPT1C, CREB3L2, CREBRF, CRIM1, CROT, CRTAC1, CRTAP, CRYBG1, CSMD1, CSNK1E, CSNK1G1, CSNK1G2, CSNK2A2, CSPG4, CSRNP2, CSRNP3,
CTC1, CTDSP2, CTIF, CTTNBP2NL, CUEDC1, CUL7, CXXC4, CYFIP2, CYTH3, DACH1, DACT3, DAPK1, DBN1, DBNDD1, DCAF10, DCAF8, DCHS2, DCP1A, DCP1B, DDAH1, DDB2, DDC, DDIT4, DDOST, DENND11,
DENND4C, DENND5A, DEPTOR, DGKH, DHFR2, DHRS3, DHX36, DMD, DMTF1, DMXL2, DNAAF9, DNAI3, DNAJC4, DNHD1, DNMT3A, DOCK4, DOCK6, DORIP1, DRAM1, DSCAM, DSPP, DST, DTWD1, DTX3, DYM,
DYNC1H1, DYNC2H1, DYRK1B, DYRK2, DZIP1, DZIP3, EBI3, EBLN2, ECE1, EDA2R, EDIL3, EDNRA, EEF1D, EEF1G, EEF2, EFNA1, EFNB3, EGFR, EGLN3, EGR1, EHF, EI24, EIF2AK4, EIF2D, EIF3D,
EIF3F, EIF3H, EIF3L, EIF4B, ELAPOR2, ELL3, ELMO1, ELMOD1, ELOVL4, ELP2, EML5, ENC1, ENHO, ENO1, ENTREP3, EOMES, EPB41L2, EPB41L5, EPHA1, EPHA2, EPHA7, EPN2, EPOP, EPOR, EPPK1,
EPS8L2, ERBB3, ERN1, ERO1B, ERV3-1, ESPN, ETNK1, ETV7, EXPH5, EZH1, F2R, F2RL1, F5, FABP6, FAM117A, FAM117B, FAM131B, FAM131C, FAM13C, FAM149B1, FAM168A, FAM171A1, FAM171A2, FAM184B, FAM227A,
FASN, FAT1, FAXDC2, FBF1, FBL, FBXL20, FBXL4, FBXL8, FBXO22, FBXO32, FBXO33, FBXO44, FBXW2, FCGRT, FCHO1, FDXR, FER, FERMT1, FGF11, FIGN, FKBP1A, FLNB, FLNC, FLRT2, FLYWCH1,
FMNL2, FMNL3, FNBP1L, FNBP4, FOXD3, FOXK1, FOXN3, FOXO3, FOXO3B, FPGT-TNNI3K, FRAS1, FRAT2, FRMPD2, FRY, FYN, FZD7, FZR1, GAA, GABRA1, GABRA2, GALNT3, GAREM1, GAREM2, GARRE1, GATAD1,
GATAD2B, GBP1, GC, GCSAM, GDF11, GDF15, GDNF, GFRA1, GIGYF1, GIPC3, GIPR, GLCCI1, GLIS2, GLIS3, GLS2, GLYAT, GMNC, GNAI1, GNAS, GNB1, GNG4, GNPTAB, GOLPH3L, GPATCH2L, GPC2,
GPD1L, GPM6A, GPNMB, GPR101, GPR155, GPR161, GPR162, GPR37, GPR85, GPRIN2, GPRIN3, GPSM1, GRAMD1A, GRAMD2B, GRB10, GRB7, GRHL3, GRIA2, GRID2IP, GRM5, GSDME, GSTM2, GTF2IRD1, GUCY1A2, GXYLT1,
H2AC6, H2BC5, H4C15, HBE1, HBP1, HCN1, HDAC5, HDAC7, HECTD4, HELZ, HELZ2, HERC5, HERPUD2, HES2, HES6, HHEX, HHLA2, HIP1, HLA-DMB, HLA-DQB2, HLF, HMBOX1, HMG20A, HMGA1, HNF1A,
HNRNPA1, HOMER1, HOOK3, HOXB13, HP1BP3, HPCAL1, HPSE, HS6ST2, HSD17B4, HSPA12B, HSPA4L, HSPG2, HTR1F, HUWE1, ID2, IDS, IER5, IFI30, IFIH1, IFITM1, IFITM2, IFITM3, IFNGR2, IFT172, IGBP1,
IGF1R, IGF2BP2, IGFBP2, IGSF3, IGSF9, IGSF9B, IKZF5, IL12A, IL15, IL17RD, IL27RA, IMPDH2, INAVA, INMT, INPP4A, INSYN2A, INTU, IP6K2, IQGAP2, IRAK2, IRF2BP2, IRF2BPL, IRF5, ISCU, ITGA3,
ITGA5, ITGA6, ITGA9, ITGB8, ITM2C, JAG2, JARID2, JMY, JUP, KANK3, KCNH8, KCNJ3, KCNMB4, KCNN1, KCNS2, KCTD11, KCTD12, KDM1A, KDM1B, KDM3A, KDM5B, KDM6B, KDM7A, KIAA1217, KIAA1614,
KIAA1958, KIF1B, KIF5A, KIFC3, KLC4, KLF10, KLF5, KLF7, KLF8, KLF9, KLHL24, KLHL28, KLHL5, KLHL7, KLLN, KMT2A, KMT2E, KMT5C, KPNA5, KRABD2, KRABD3, KREMEN1, KRT17, KRT75, KSR1,
L3MBTL1, LAMA5, LAMB3, LAMC3, LAPTM4B, LARGE2, LARP6, LARS1, LATS2, LCA5, LCAT, LDAF1, LDB2, LETMD1, LGI2, LHFPL3, LHX9, LIF, LIFR, LIMA1, LITAF, LMBR1L, LMNA, LMO7, LNX1,
LOC112694756, LONRF2, LPCAT4, LRATD1, LRFN5, LRG1, LRIG2, LRIG3, LRP12, LRP2, LRP6, LRRC31, LTA4H, LTBP1, LTBP3, LUM, LYPD2, LZTS1, MACF1, MACO1, MAGEB18, MAML1, MAML3, MAN1A1, MAN2A1,
MAN2B1, MANBA, MAP1B, MAP2K2, MAP2K6, MAP3K1, MAP3K10, MAP3K12, MAP3K21, MAP3K7, MAP4, MAP4K4, MAPK8IP3, MAPKBP1, MAPT, MARCHF6, MARCKSL1, MARF1, MARK1, MAST3, MAST4, MBD6, MBNL2, MCAM, MDM2,
MDM4, MED13L, MED23, MED28, MEF2C, MEGF9, MEIS1, MERTK, METAP1, METAP2, METTL24, METTL8, MEX3A, MFAP2, MFSD6, MGLL, MID2, MINDY1, MINPP1, MISP, MKLN1, MKNK2, MKRN1, MKX, MLLT6,
MLXIPL, MMAB, MMACHC, MMP11, MMP12, MMP7, MMS19, MOGAT1, MON2, MOSPD3, MOXD1, MPPED2, MRC2, MRPL10, MRPL13, MRTFB, MSI1, MSL2, MSN, MSRB3, MTA1, MTA3, MTHFD1L, MTSS1, MX1,
MXD4, MXI1, MYCN, MYL9, MYO1B, MYO3A, MYO6, MYO7A, MYO9A, MYRF, N4BP2L1, NADSYN1, NATD1, NAV3, NBAS, NBEA, NBEAL1, NBEAL2, NBR1, NCALD, NCKAP5L, NCOA3, NCOR2, NDRG1, NEDD9,
NEIL2, NEK6, NEK9, NETO1, NFAT5, NFIA, NFKB2, NHS, NHSL1, NID1, NIM1K, NINJ1, NINL, NIPSNAP1, NIPSNAP3B, NKD2, NKX2-1, NKX6-2, NLE1, NLGN1, NLGN2, NOA1, NOB1, NOCT, NOL4,
NOL4L, NOP53, NOPCHAP1, NOTCH1, NOTCH2, NOTCH3, NPAS1, NPHP1, NPNT, NR1D1, NR1H4, NR5A2, NRN1, NRSN1, NT5DC2, NTPCR, NUAK1, NUDT3, NUDT4, NUMB, NUP214, OAZ2, OCLN, OGA, OGFRL1,
OGT, OLFM2, ONECUT2, OOSP3, OPTN, OR1Q1, OR2A7, OR51B4, OR52I2, ORAI3, OSBPL6, OSBPL7, OSMR, OTOG, OTUD3, OVGP1, P2RX7, P2RY1, PABPC1, PABPC4, PABPC4L, PACS1, PACSIN3, PAIP2B, PALM,
PAN3, PANK1, PAPPA, PAPSS1, PAPSS2, PAQR7, PARD6G, PARP8, PBLD, PBX1, PBXIP1, PCDH9, PCDHB11, PCDHB13, PCDHB14, PCDHB6, PCED1B, PCLO, PCMTD2, PCNX1, PCNX2, PCSK6, PCSK9, PDCD4, PDE1B,
PDE3A, PDE4DIP, PDE7A, PDE9A, PDGFC, PDGFRL, PDIA2, PDK3, PDK4, PDLIM1, PDZRN3, PEAK1, PECR, PELI2, PFKM, PGAP1, PGF, PGM5, PGPEP1, PHC1, PHF10, PHF21A, PHLDA3, PHLDB1, PHOSPHO1,
PHYHD1, PIANP, PIAS3, PIGU, PIK3C2B, PIK3CA, PIK3IP1, PITPNC1, PJA1, PKMYT1, PKN1, PKN2, PLA2G6, PLAC9, PLCH1, PLD2, PLEKHA2, PLEKHA4, PLEKHA5, PLEKHB1, PLEKHG5, PLEKHH1, PLEKHH2, PLEKHM3, PLEKHN1,
PLK3, PLOD1, PLOD2, PLSCR3, PLXDC1, PLXDC2, PLXNB1, PLXNB2, PLXNB3, PM20D1, PM20D2, PMEL, PML, PNISR, PNKD, PNMA2, PNRC1, POGZ, POLG2, POLH, POLL, POLR2M, POPDC3, PORCN, POU3F2,
PPFIA4, PPM1D, PPM1J, PPP1R15B, PPP1R1B, PPP1R3B, PPP2R2A, PPP2R2B, PPP2R5A, PPP4R3A, PRAG1, PRAME, PRCP, PRDX1, PRKCD, PRKX, PRMT2, PROCR, PRR16, PRR7, PRRC1, PRRC2B, PRSS16, PRSS8, PRTN3,
PRUNE2, PSD4, PSMD9, PSTPIP2, PTEN, PTGFRN, PTGR2, PTK7, PTMS, PTOV1, PTPN13, PTPN14, PTPRB, PTPRD, PTPRF, PTPRR, PTPRS, PTPRU, PUM1, PYGL, QKI, QSOX1, RAB11FIP5, RAB17, RAB29,
RAB31, RAB39B, RAB40B, RABL2B, RACK1, RALGAPA2, RALGDS, RALGPS2, RAP2B, RAPH1, RARA, RARG, RASSF3, RB1CC1, RBM47, RBMS2, RBMX2, RBPJ, RBPMS, RCAN3, RCC2, RCOR2, REEP2, RELB, RETREG1,
RETREG3, RETSAT, REV3L, RFLNA, RFNG, RFX3, RFX5, RFX7, RGS10, RGS17, RGS7BP, RHOBTB1, RHOF, RHOQ, RIC1, RICTOR, RILPL2, RIMS1, RIN2, RINL, RIPK4, RIPOR1, RIPOR2, RMND5A, RNF122,
RNF125, RNF128, RNF145, RNF150, RNF152, RNF169, RNF180, RNF217, RNF24, RNF39, RNF41, RNF44, RO60, ROBO1, ROBO3, RPL13A, RPL18, RPL18A, RPL3, RPL4, RPS19, RPS2, RPS27L, RRM2B, RSBN1,
RSBN1L, RSRP1, RTN4RL1, RXFP4, RYR1, S1PR2, SACK1B, SALL2, SAP30L, SASH1, SATB1, SAV1, SBF2, SBSPON, SCAI, SCARB2, SCN4B, SCRIB, SCRN1, SDC2, SDCBP2, SEC14L2, SEC14L3, SEC14L4, SEC31A,
SEC31B, SEMA3C, SEMA3D, SEMA4D, SEMA6D, SEPTIN6, SERINC5, SERPINB5, SERTAD2, SESN1, SESN2, SESN3, SESTD1, SETBP1, SETD5, SFTPA2, SGTB, SH3RF1, SHANK3, SHF, SHOX2, SHROOM2, SIDT2, SINHCAF, SIPA1L2,
SIX4, SLC12A4, SLC12A6, SLC16A3, SLC16A4, SLC1A3, SLC25A27, SLC25A36, SLC25A43, SLC25A6, SLC35D2, SLC35F5, SLC37A2, SLC38A2, SLC40A1, SLC41A1, SLC45A3, SLC4A10, SLC4A4, SLC4A7, SLC5A5, SLC60A1, SLC60A2, SLC6A15, SLC6A6,
SLC6A8, SLC7A2, SLC8A2, SLC9A7, SLCO1A2, SLCO5A1, SLITRK3, SLITRK4, SLITRK5, SLITRK6, SLPI, SLTM, SMAD5, SMARCA5, SMIM10L2B, SMIM3, SMURF2, SNAPC3, SNCA, SNN, SNRK, SNX21, SOAT1, SOBP, SOD3,
SORBS1, SORD, SORL1, SOS1, SOWAHB, SOX11, SOX12, SOX21, SOX4, SPAG4, SPATA18, SPATC1L, SPRY1, SPRY2, SPSB3, SPTLC3, SRC, SRF, SRGAP1, SRPX, SRRM4, SSBP4, SSTR1, ST3GAL2, ST6GAL1,
ST8SIA1, STAT3, STC2, STEAP2, STK24, STK39, STMP1, STOM, STX16, STX3, STX6, STXBP1, STXBP4, STXBP6, SUFU, SUSD6, SV2A, SYAP1, SYCP3, SYNE1, SYNGAP1, SYNGR1, SYT12, SYT15B, SYT4,
SYT7, SYTL2, TAB2, TAC3, TACC2, TAF4B, TAFA2, TAGLN, TAL2, TANC1, TAOK3, TBC1D1, TBC1D16, TBC1D4, TBKBP1, TBL1XR1, TCAF2, TCEA3, TCF7L1, TCF7L2, TCP11L2, TDRD5, TDRP, TEF, TENT5A,
TES, TESK2, TEX15, TFDP2, TFRC, TGIF1, TGIF2, THRA, THRB, TIGD2, TIPE2, TJP3, TKT, TLE2, TLE4, TLR6, TM7SF3, TMC6, TMC8, TMEFF2, TMEM120B, TMEM131, TMEM131L, TMEM170B, TMEM229B,
TMEM38B, TMEM63A, TMPRSS11F, TMPRSS4, TMT1B, TNFRSF10B, TNFRSF10D, TNFRSF18, TNFSF15, TNK2, TNKS, TNNC1, TNNI3, TNRC6B, TNS3, TOB2, TOGARAM1, TOMM20, TOP2B, TOR1AIP2, TP53I3, TP53INP1, TPST2, TRAF3IP2, TRAF5,
TRANK1, TRHDE, TRIAP1, TRIM10, TRIM13, TRIM15, TRIM21, TRIM32, TRIM33, TRIM38, TRIM46, TRIM5, TRIM52, TRIM6-TRIM34, TRIM68, TRIM7, TRIM9, TRIP10, TRNP1, TRPS1, TSNARE1, TSPAN6, TSPAN7, TSPEAR, TTBK2,
TTC21B, TTC3, TTC39B, TTC7B, TTLL6, TTYH3, TUB, TUBB4A, TUT4, TWF2, TXNIP, UBAC2, UBE2H, UBE2L6, UBL3, UBN2, UBR4, UBR5, UBTD1, UBXN1, UBXN7, UGT2B10, UGT2B15, UGT3A1, ULBP2,
ULBP3, UNC5C, UNC80, USF3, USH1C, USP2, USP30, USP35, UST, UTRN, VASP, VAV3, VCAN, VEGFA, VGLL4, VHL, VOPP1, VPS37D, VPS51, VRK3, VSTM2A, VWA5B2, WASF1, WASF2, WASF3,
WDR27, WDR59, WDR91, WIF1, WLS, WRN, WSB1, XCL1, XPC, XPR1, YBX3, YEATS2, YES1, YPEL2, YPEL3, ZBED6, ZBTB20, ZBTB37, ZBTB39, ZBTB44, ZC3H6, ZCCHC24, ZDBF2, ZDHHC8, ZFAND5,
ZFAND6, ZFC3H1, ZFHX4, ZFP36L1, ZFP62, ZFP90, ZFR, ZFTA, ZFYVE16, ZHX3, ZIM3, ZKSCAN1, ZKSCAN8, ZMAT3, ZNF160, ZNF208, ZNF217, ZNF234, ZNF251, ZNF260, ZNF277, ZNF286A, ZNF292, ZNF3, ZNF337,
ZNF354A, ZNF382, ZNF385A, ZNF385B, ZNF394, ZNF462, ZNF491, ZNF493, ZNF496, ZNF514, ZNF579, ZNF581, ZNF585B, ZNF586, ZNF605, ZNF608, ZNF618, ZNF641, ZNF652, ZNF654, ZNF676, ZNF697, ZNF717, ZNF727, ZNF737,
ZNF775, ZNF8, ZNF805, ZNF891, ZNFX1, ZP3, ZSCAN18, ZSCAN2, ZSCAN30, ZSWIM4, ZSWIM5, ZXDB

Down-regulated or lower (1743):
UBR7, CASP6, SCAMP2, LMLN, E2F7, PCNA, KIAA0040, TRPC3, TXNRD1, KBTBD4, ADAM15, PSMC5, SP8, PER1, SLC43A1, NSFL1C, SMPD4, FAM111B, PLA2G4F, TSR1, RELL1, UNC13B, SNRPA1, MCM8, CRACR2B,
REXO2, HNRNPH2, PLK4, PCYOX1L, HSPA1A, PPP3CA, SUV39H2, PTP4A2, USP39, HNRNPF, RAB10, ARHGAP11B, KIF4A, RAD51AP1, MVK, STK39, TEX30, AURKB, IGFLR1, JMJD7, SHCBP1, GSPT1, RNF185, YWHAQ, C1orf54,
RMI2, MAP7D2, RBM39, FUOM, KPNA2, C9orf40, TMEM14A, ARCN1, SAR1A, CENPU, SDF2, TMEM106C, EML1, GBA1, PBRM1, RFC5, EXTL3, RAD18, PRIM2, ACSL3, PSMD1, UFD1, GATA3, PCDH8, NAV1,
SPAG5, MON1A, CIP2A, TSFM, DERL2, CCNF, ELL2, SACK1D, RBBP8, MRPL18, CDC7, PTPMT1, VPS26C, EXOSC2, BLM, PDXK, CENPB, ACADM, SDSL, COX17, CENPK, DNAJC10, POC1A, FGFRL1, SURF4,
STUB1, HERC1, AAGAB, RASA3, DCPS, GCHFR, NRGN, JPT2, DERA, XK, S100P, LANCL2, TMC3, PDPK1, TBC1D2, TBL1X, FIGNL1, ZPR1, DERL1, CASP8AP2, PLIN4, PAFAH1B1, AFG1L, GCH1, STS,
ARHGEF10, IRX3, EHD4, FANCA, CMC2, PCMT1, RABIF, EIF2S2, PXMP4, MTFR2, MTHFD1, YWHAG, SLC35B2, CDK5R2, PCDH11X, RNF14, UMPS, MYCBP, ALG11, TAC4, RNF6, THAP7, CA12, STT3A, PKNOX1

Gene set: GSE239688 4 V 1 CANAGLIFLOZIN HUMAN
Study: GSE239688
